DC-05-LU10_0.01uM
Homo sapiens, Harmonizome dataset NIBR DRUG-seq U2OS MoA Box Gene Expression Profiles

Dose=0.01uM, (S)-3-{[1-(2-Fluoro-Phenyl)-5-Hydroxy-1h-Pyrazole-3-Carbonyl]-Amino}-3-O-Tolyl-Propionic Acid targeting CTSA (Novartis, 60182322)

Link: https://pubchem.ncbi.nlm.nih.gov/compound/60182322
Set type: drug perturbation
Association: gene-drug perturbation associations by differential expression of gene following drug perturbation
Measurement: gene expression by RNA-seq

Increased expression (94):
- RPS5 (ribosomal protein S5)
- RPL18A (ribosomal protein L18a)
- LSM7 (LSM7 homolog, U6 small nuclear RNA and mRNA degradation associated)
- POLR2E (RNA polymerase II, I and III subunit E)
- RPS14 (ribosomal protein S14)
- AP2S1 (adaptor related protein complex 2 subunit sigma 1)
- RPL18 (ribosomal protein L18)
- LGALS1 (galectin 1)
- MZT2B (mitotic spindle organizing protein 2B)
- HMGA1 (high mobility group AT-hook 1)
- NDUFB7 (NADH:ubiquinone oxidoreductase subunit B7)
- RPL37A (ribosomal protein L37a)
- C19orf33 (chromosome 19 open reading frame 33)
- RPL8 (ribosomal protein L8)
- METTL26 (methyltransferase like 26)
- COX8A (cytochrome c oxidase subunit 8A)
- CST3 (cystatin C)
- NDUFA13 (NADH:ubiquinone oxidoreductase subunit A13)
- GAPDH (glyceraldehyde-3-phosphate dehydrogenase)
- PPDPF (pancreatic progenitor cell differentiation and proliferation factor)
- GADD45GIP1 (GADD45G interacting protein 1)
- ATP5F1D (ATP synthase F1 subunit delta)
- KRT17 (keratin 17)
- NDUFAF8 (NADH:ubiquinone oxidoreductase complex assembly factor 8)
- MYL6 (myosin light chain 6)
- SNRPB (small nuclear ribonucleoprotein polypeptides B and B1)
- MRPL12 (mitochondrial ribosomal protein L12)
- PHPT1 (phosphohistidine phosphatase 1)
- SSNA1 (SS nuclear autoantigen 1)
- ZNF358 (zinc finger protein 358)
- PTOV1 (PTOV1 extended AT-hook containing adaptor protein)
- RPS3 (ribosomal protein S3)
- OAZ1 (ornithine decarboxylase antizyme 1)
- LMNA (lamin A/C)
- EIF4EBP1 (eukaryotic translation initiation factor 4E binding protein 1)
- GRINA (glutamate ionotropic receptor NMDA type subunit associated protein 1)
- NINJ1 (ninjurin 1)
- EEF1A2 (eukaryotic translation elongation factor 1 alpha 2)
- FES (FES proto-oncogene, tyrosine kinase)
- PITX1 (paired like homeodomain 1)
- RPS15 (ribosomal protein S15)
- MZT2A (mitotic spindle organizing protein 2A)
- NDUFS7 (NADH:ubiquinone oxidoreductase core subunit S7)
- LAMTOR4 (late endosomal/lysosomal adaptor, MAPK and MTOR activator 4)
- GPX1 (glutathione peroxidase 1)
- LY6E (lymphocyte antigen 6 family member E)
- RPL28 (ribosomal protein L28)
- HSPB1 (heat shock protein family B (small) member 1)
- NDUFB10 (NADH:ubiquinone oxidoreductase subunit B10)
- EIF5AL1 (eukaryotic translation initiation factor 5A like 1)
- TIMM17B (translocase of inner mitochondrial membrane 17B)
- CD81 (CD81 molecule)
- RPL36 (ribosomal protein L36)
- MCRIP1 (MAPK regulated corepressor interacting protein 1)
- RABAC1 (Rab acceptor 1)
- CCDC85B (coiled-coil domain containing 85B)
- RPS19 (ribosomal protein S19)
- TAGLN (transgelin)
- GUK1 (guanylate kinase 1)
- TMEM132A (transmembrane protein 132A)
- TMEM205 (transmembrane protein 205)
- CHCHD5 (coiled-coil-helix-coiled-coil-helix domain containing 5)
- SCAND1 (SCAN domain containing 1)
- TBC1D22A (TBC1 domain family member 22A)
- RNASEH1 (ribonuclease H1)
- UBB (ubiquitin B)
- PPIE (peptidylprolyl isomerase E)
- GALE (UDP-galactose-4-epimerase)
- C12orf57 (chromosome 12 open reading frame 57)
- CCT7 (chaperonin containing TCP1 subunit 7)
- NDUFA3 (NADH:ubiquinone oxidoreductase subunit A3)
- ANKS3 (ankyrin repeat and sterile alpha motif domain containing 3)
- MAP7D1 (MAP7 domain containing 1)
- BCL7C (BAF chromatin remodeling complex subunit BCL7C)
- CENPM (centromere protein M)
- CIB1 (calcium and integrin binding 1)
- MAN2B1 (mannosidase alpha class 2B member 1)
- GALK1 (galactokinase 1)
- GIT1 (GIT ArfGAP 1)
- EGFL7 (EGF like domain multiple 7)
- FAM174C (family with sequence similarity 174 member C)
- FASTKD4 (FASTK mitochondrial RNA regulator 4)
- CDK2AP2 (cyclin dependent kinase 2 associated protein 2)
- MYL9 (myosin light chain 9)
- DGCR6L (DiGeorge syndrome critical region gene 6 like)
- MYDGF (myeloid derived growth factor)
- PSMC3 (proteasome 26S subunit, ATPase 3)
- VEGFB (vascular endothelial growth factor B)
- CAPNS1 (calpain small subunit 1)
- FSCN1 (fascin actin-bundling protein 1)
- CISD3 (CDGSH iron sulfur domain 3)
- HSPBP1 (HSPA (Hsp70) binding protein 1)
- MRPS25 (mitochondrial ribosomal protein S25)
- TFDP1 (transcription factor Dp-1)

Decreased expression (128):
ZNF7 PPIA VIM NFKBIA ZFP36L1 MRPL15 DDX5 PPA1 ZBTB25 NOL11 LDHB FKBP1A VMP1 RPS13 B2M RAB9A RPL9 NKTR SBDS CDKN1B PSMD12 AZIN2 TMEM50B SRSF2 RAB2B
THRAP3 CTSV MT1E EIF3E DHFR BEST1 PPP3CA EIF4E PGK1 TRAF5 SRGAP2C CAND1 PBK MRE11 LSM5 BRD7 RPL23 RNF38 ATP5PB LRRC37B ARPC5 RCHY1 PSMB1 C11orf58 C2orf42
EDN1 SEC23A TXNDC17 CALM2 RPS27A RPP40 PFN2 MORF4L1 SPTSSA PSMA3 NRAS RPS20 TM9SF2 ATP5PO OGT TIMM9 RPS3A ZNF266 SSBP1 PSMD14 SRGAP2 STARD4 TMEM41B NR2C2 CENPW
NFE2L2 SLC38A2 LRRFIP1 ARIH2 UBASH3B CDK2AP1 RRM2 EEF1E1 PRDX4 DHX15 C12orf75 UBE2D3 TMEM263 COX7C ATP6V0E1 OXSR1 RPL4 CCT4 RPL23A DCUN1D5 CCNI SRSF10 DPM1 DYNLL1 IDH3A
QSER1 HSPA12A KTI12 MOB4 FTH1 RTRAF RAN ZRANB2 CCNB2 GRSF1 CUL4B RFK FLCN ARID5B HERPUD1 NSMCE4A RPL26 RPS24 TAB2 RNGTT CCT5 ENAH NUP155 LYRM7 SKP1
SH3BGRL LSM3 ARF4
